Organism: Homo sapiens
Source: Enrichr library Gene Perturbations from GEO
Set type: genes differentially expressed after knockdown, knockout, mutation or overexpression of the named gene
Resource: http://www.ncbi.nlm.nih.gov/geo/

Up-regulated or higher (291):
AASDH, ABAT, ABCB1, ACAD8, ACKR3, ACOT9, ACVR2A, ADTRP, AHR, ALDH6A1, AMDHD1, ANLN, AOC3, AP3S2, ARHGAP5, ARRDC3, ASIC3, ATAD2B, ATP10D, ATP6V1G3, AURKA, BBS12, BBS2, BBS4, BCHE,
BCL3, BCLAF3, BCO2, BCR, BEND6, BIN2, BIRC2, BIRC3, BUB1, C12orf60, C16orf46, C18orf54, C3orf70, C5orf34, CABLES1, CBLB, CCDC121, CCDC146, CCDC150, CCDC62, CCDC92, CD1D, CD38, CD9, CDADC1,
CDAN1, CDC25B, CDC37L1, CEP126, CEP128, CEP295, CEP57L1, CEP72, CERK, CFAP70, CGRRF1, CIP2A, CLHC1, CLK1, CMTM7, CMTR2, COL4A4, COL9A3, CPAP, CPLX1, CRYM, CTSK, CYFIP1, CYS1, DCAF12,
DDIAS, DENND6A, DEPDC1, DHRS2, DISP1, DMD, DNAI3, DNAJC24, DOCK3, DPY19L4, EEIG1, EFNB2, EHHADH, ENPP5, EPS8, ERCC6L, ERO1B, ERRFI1, FAM161A, FAM3B, FANCB, FAS, FBXL4, FKBP1B, FNIP2,
FYTTD1, FZD6, G2E3, GAB3, GADD45A, GADD45B, GALNT3, GAREM1, GKAP1, GLCE, GLOD4, GORASP1, GPR155, GPSM2, GRAMD4, H2AC6, H2BC11, HES1, HEY2, HIP1, HSD17B6, HSDL1, ID2, IER5, IL10RA,
IRF2BPL, KANSL1L, KATNBL1, KCNA3, KIAA1958, KIF15, KIF18A, KIF23, KIF2C, KIF3A, KIFBP, KIFC1, KNL1, LINC03124, LOC101930059, LRP11, LRRC37A3, LRRC39, LY86-AS1, MAD1L1, MAP2K3, MAP3K4, MCM9, MEIG1, METRNL,
METTL15, MID1, MINPP1, MKNK2, MORC3, MTRF1, MUC20, MYH15, MYLIP, N4BP3, NANOS1, NCAPG, NDC80, NEIL3, NEK2, NINJ1, NMNAT1, NMRK1, NMT2, NR1H3, OGA, OPN3, OR7E14P, OSCP1, OSGEPL1,
PACRGL, PCBD2, PCDHB18P, PCTP, PCYOX1, PGBD1, PHKG1, PHYH, PKIA, PLAG1, PLEKHG1, PLGRKT, PLK4, PODXL, POU4F1, PRKAB2, PRKD2, PRORSD1P, PSG6, PTPRE, RAB23, RAB9B, RAD54B, RAD54L, RBKS,
RCBTB2, RCSD1, RFESD, RGS1, RGS2, RGS5, RIPK1, RLF, RNF141, RSPH1, RTKN2, SAMTOR, SAPCD2, SAT1, SCAI, SCG5, SDCCAG8, SERPINI1, SGO2, SH3TC1, SKI, SLAIN1, SLC18B1, SLC27A2, SLC35F5,
SMIM29, SMIM3, SNCAIP, SOX8, SPATA7, SRD5A3, SRR, STAC3, STAT5A, STIL, SUSD3, SYTL2, TBC1D2B, TBC1D8B, TBC1D9, TBCCD1, TCFL5, TDRD6, TENT5C, TGFBR1, THEMIS2, TMEM183A, TMEM237, TMEM52, TMTC3,
TOR1AIP1, TPK1, TREH, TSHR, TTC8, TTK, TTLL1, TUFT1, UBR3, UNC119B, USP53, UXS1, VCL, WDR20, WDR47, WIF1, YES1, YLPM1, YPEL1, ZBED8, ZBTB48, ZBTB6, ZGRF1, ZIK1, ZMYM1,
ZNF184, ZNF280C, ZNF404, ZNF415, ZNF43, ZNF440, ZNF441, ZNF540, ZNF566, ZNF624, ZNF627, ZNF644, ZNF653, ZNF670, ZNF680, ZYG11B

Down-regulated or lower (309):
TNFAIP8, UBE2J1, MSMO1, TUT7, PHF19, PMCHL1, RNF144B, SLA, XYLT1, BASP1, PSG11, CCL4, TLR10, OR8D2, FAM111B, DMXL2, SGPP2, MEFV, INTS3, PRKAR2B, TIPARP, FAM167A-AS1, LTA, NLRC3, BCCIP,
ZNF217, TNFSF9, ID1, ITGA4, AIM2, CAV1, MIDEAS, TNFAIP3, CAMK1D, WNT7B, CYTIP, SSR3, PARN, RASSF6, PELI1, CNN2, LAPTM5, MEF2C, RALGPS2, CD48, PNOC, IFNLR1, WWC3, SH2B2, RBM47,
RLN2, P2RY8, PPP1R16B, C12orf75, FOXO1, EGR3, NFKBIE, MMD, HHEX, CPEB4, EGR2, INHBE, PRDM15, KCNK15, LIPG, CCM2, GCSAM, DHCR7, HVCN1, FBXO46, FAM241A, LAMP5, RAP1A, SHOC2, TIFA,
EIF2AK3, EVI2A, SEC62, SCD, QPCTL, TMEM200A, ACAT2, PPP1R18, CCDC68, SIX2, DHCR24, BCAR3, MS4A1, MIR29C, JCHAIN, NFKBIA, CYP2A7, GHDC, GLCCI1, BACH2, CUZD1, ZBTB32, NAPSB, MAFF, MPEG1,
ADM, DAAM1, AHRR, ICAM2, FAABTP, STIM2, WDR77, EML6, TNF, LCP1, CD53, TXNIP, CLEC2D, RGS13, BCAS4, CLECL1, S1PR1, CCDC88A, TMEM156, SQLE, CNR1, LINC02909, S100Z, P2RY13, PDLIM3,
BLK, SEL1L3, LRRN3, WDR1, KLF2, EVI2B, AKAP12, CREM, SETBP1, SSBP2, IKZF3, STK17B, HNRNPDL, CELF2, ABCA6, RHEX, ZMYND8, MFSD2A, EGR1, GPCPD1, SNX29, PLEKHA2, MYO1G, CCNG2, LRRK1,
NFKBID, CADPS2, TBC1D27P, TTN, KMO, CPNE5, GUCA1A, RAB33A, LIMA1, PHACTR1, PLSCR4, SNX22, PLEK, ATP8B1, IKZF1, FUT8, IRAG2, VWCE, RHOBTB2, TMC8, SLC1A4, ZNF296, STX7, PRAMEF11, LDLR,
UNC13C, SERPINB13, SEMA4D, PCSK7, PDZD2, GPR160, STRBP, CD180, TLR7, LGALSL, DOK3, POU4F2, PRICKLE1, PSMA5, AKIRIN2, PKIG, ITGAL, HLA-DOB, DUSP2, NR4A3, RHBDF2, RHOQ, HMGCS1, PAX5, EAF2,
ENAM, SNHG15, MYO5C, MYC, ABLIM1, GPR18, LHFPL6, TASL, ID3, LTBP1, TLE1, SLC15A1, SRP68, BMF, SWAP70, CDV3, ADGRD1, UTS2B, DENND5B, FAM167A, BCL11A, CSF2RB, BCL6, FAM107B, PLD6,
HDAC9, FCRLA, FARSB, PDZRN4, ATOSA, TXNDC11, PROS1, AKAP19, MYL12A, DMXL1, FCGR2B, GPR183, UVRAG, SLC9A7, CCDC110, PCDH9, KLF10, JAZF1, EBF1, RUFY3, SNTB1, DTX3L, CD69, ZFP36, PXK,
TPD52, DEPTOR, SMCR8, SPCS3, TFEC, ZNF215, FRK, NOL4, SLC15A4, GRB2, TOX, CD83, ZNF385B, CD22, AICDA, P2RY1, FDFT1, HLA-DPB2, TMCC3, RNF175, SLAMF6, MLKL, LPIN1, PRR3, P2RY14,
PSG2, KCNK12, BCL2A1, PYCR1, ETS1, HACD4, KYNU, SMIM14, LINC01551, MIR155HG, KBTBD8, BLNK, TNFRSF17, LCK, UGT1A1, ACLY, PPP3CC, REC8, INSIG1, GPER1, ZNF608, PDCD4, KLHL6, UTP3, FJX1,
BCL2, KCNN3, SH3BP5, TRIM16L, LYPD6B, FADS1, MGLL, SMAD1, SLCO4C1

Gene set: SYK druginhibition human GSE43510 sample 2061
Study: GSE43510
